Organism: Mus musculus
Source: Enrichr library RNAseq Automatic GEO Signatures Mouse
Set type: genes differentially expressed between conditions of a GEO RNA-seq study

Up-regulated or higher (250):
Ca2, Rell1, Jcad, Axl, Sfn, Peg10, Tead1, Selenot, Gm42927, 1700030C10Rik, Wdr1, Met, Lamc2, Gpa33, Acta2, Cdcp1, Vgf, Tapbp, Krt18, Fosl2, Ets1, Phlda1, Fhl2, Tasor2, AI661453,
Nanog, Rnf17, Egfr, Nefl, Anxa2, Csf1, Tatdn2, Wnk1, Pmp22, Tmcc3, Sec13, Tgfb1i1, Clcn5, Dusp5, Gpc4, Loxl2, Lpgat1, Gm13034, Zfp268, Ctnnal1, Acot1, Zfp981, Tpm1, Csrp1, Clic1,
Tceal9, Zfp986, Cd63, Dcdc2a, Wnt4, Zfp600, Anxa1, Zfp978, Cgn, S100a11, Lad1, Samd4, Zfp988, Dusp14, Aif1l, Pea15a, Lefty2, F3, Zfp991, Zfp982, Tgm2, Cldn6, Serpinh1, Bhlhe40, Tspan2,
Jun, Cald1, Ccng1, Errfi1, Actn1, Sfmbt2, Anxa3, Bin1, Dusp9, Amotl1, Klhl13, Nrep, Mfge8, Zscan4f, Cldn4, Tbx3, Tacstd2, Zfp985, Col4a2, Nr6a1, Lrrfip1, Cd276, Cdkl2, Tubb6, Jam2,
Plod2, Hbegf, Glipr2, Krt8, Rpl39l, Nid1, Tspan9, Itpkb, Krt7, Setd5, Gm5784, Bmp1, Pmaip1, Gm13230, Tinagl1, Msn, Wnt7b, Phldb2, Myof, Gm45038, Yes1, S100a6, Plk2, Zpr1, Ahnak,
Slc38a4, Gm17132, Flnb, Pign, Col4a1, Zfp951, Jagn1, Myh9, Fmr1nb, Gsn, GM21897, Cryab, Igfbp3, Acta1, Gm43540, Parva, Sdc3, Nuak1, Gm42669, Bmp8b, Nnat, Bace1, Sycp1, Pafah1b2, Spsb1,
Clu, Tnfrsf12a, Gbp2, Tgfb2, Tpm2, Emc3, Myadm, Igf2, Rtn4, Tubb2b, Znf41-ps, Lrrk1, Pdgfb, Gprc5a, L2hgdh, Tdrd12, Tagln2, Zfp980, Map4k5, AC182748.3, Reg2, Lama3, Serpinb9b, Zfp997, Specc1,
Rbms1, Rdh10, Nab2, Arpc4, Pfkfb3, Cnn2, Fhl1, Ccn4, Thumpd3, Fxyd6, Nefm, Brk1, Trp53inp1, Or51ab3, Actg1, Endod1, Ak4, Arl4c, Abcb1b, Sidt2, Dsp, Gm3052, Gm8113, Amotl2, Selenoi,
Cyp2b23, Cpeb2, Slc2a3, Itga3, Prss23, Unc5b, Caps2, Aff1, Slc25a24, Prnp, Cavin1, GM21962, Col5a1, Mreg, Perp, Gm17131, Flnc, Ppp1cb, Mep1b, Slc26a2, Sh3pxd2a, Plin2, S100a10, Morc4, Dusp1,
Zfp697, Tmsb4x, Tagln, Tfpi, Epb41l1, Tpk1, Brpf1, Zfp992, St14, Col7a1, Zfp534, Hmga2, Gprc5c, Aass, Smoc1, Fancd2, Rex2, Cthrc1, Krt19, Gm13147, Tmem72, Vwa5a, Pxdc1, Dsg2, Anxa5

Down-regulated or lower (250):
Aars1 Abca1 Abcc4 Abce1 Adarb2 Adgrl1 Adk Afg3l1 Akap19 Akr1b1 Ankrd10 Ankrd11 Ankrd6 Apela Aprt Arl2bp Asnsd1 Atf4 Bag4 Bahcc1 Bcat2 Bend3 Brd7 Bst2 Camsap3
Casp3 Cbr3 Cbx3 Ccnd2 Cd59b Cdc16 Cdkn1c Cfap53 Cfdp1 Champ1 Chchd10 Chd9 Cherp Chtf8 Ciapin1 Cilp2 Clgn Cmah Cnot1 Cog8 Cox4i1 Cubn Cul4a Cyb5b D8Ertd738e
Ddx19b Ddx28 Ddx39a Ddx3y Dhodh Dhps Dhx38 Dlc1 Dnmt3a Dock6 Dppa5a E2f4 Eef1a1 Eef2 Eif2s3y Eif4ebp1 Emc8 Enpp3 Epas1 Eps15l1 Exoc3l Farsa Fasn Fbxo31 Fgfbp1
Fkbp8 Fsaf1 Fth1 Ftl1 Fto Gadd45a Gatad2a Gbx2 Gclc Gclm Get3 Gfpt2 Gins4 Glg1 Gli1 Gls Gm12918 Gm28438 Gm5537 Gna14 Gnpat Golga7 Got2 Gpt2 Gse1
Gtf2e2 Gsr H2az1 H3f3a Hes6 Hmgb2 Hmgxb4 Hmox1 Hsd17b14 Id1 Ier2 Ing1 Inpp5d Ints10 Isyna1 Itpk1 Jade1 Kars1 Kdm2b Klhdc4 Kxd1 Lama1 Lamp1 Lrp2 Lsm4
Mak16 Map1lc3b Map1s Map2k7 Mbtps1 Mcm5 Mcoln1 Mest Mpi Mt1 Mt2 Myo9b Myrf Nacc1 Naf1 Nav2 Ndufb7 Nip7 Nlrp12 Nlrp4f Noazfp Nob1 Nopchap1 Npm1 Nqo1
Nt5dc2 Nudt21 Nup133 Nup93 Nutf2-ps1 Ormdl1 Osgepl1 Otud4 Pax6 Pcid2 Pcolce Pdk1 Pdpr Pdzd2 Pdzd4 Pgls Piezo1 Pik3r2 Pla2g1b Plcg2 Pml Pms1 Pnma5 Pnpla6 Polr2c
Ppp2r3c Prdx2 Prmt7 Prps2 Psmd7 Ptch1 Ptch2 Rad23a Rai14 Rara Rbmxl1 Rbpms Rfwd3 Rhox5 Rnf213 Rpl13 Rpl18a Sall2 Samd1 Sap30 Satb1 Septin1 Sf3b3 Sgk1 Six1
Skil Slc12a4 Slc20a2 Slc27a2 Slc35e1 Slc7a5 Slc7a6os Smarca5 Snrpb Sox1 Spta1 Steap2 Stk17b Stoml1 Taf1c Tango6 Tarbp1 Tbc1d9 Tcf15 Tcf25 Tecr Tfdp1 Timm44 Tma16 Tnpo2
Tns3 Tomm20 Trappc5 Trh Trmt1 Tuba4a Txnrd1 Tyk2 Uba52rt Uba52 Ubqln4 Upf1 Upf3a Urb2 Usp10 Usp28 Utp4 Uty Vac14 Vdac3 Xab2 Zc3h18 Zcchc14 Zfp423 Zswim4

Gene set: Hp1Γ H3K36 Methylation Pluripotency GSE144862 1
Study: GSE144862
